CB-68-GZ09_0.01uM
Homo sapiens, Harmonizome dataset NIBR DRUG-seq U2OS MoA Box Gene Expression Profiles

Dose=0.01uM, SB-204741, HTR2B antagonist targeting HTR2B (Novartis, 3277600)

Link: https://pubchem.ncbi.nlm.nih.gov/compound/3277600
Set type: drug perturbation
Association: gene-drug perturbation associations by differential expression of gene following drug perturbation
Measurement: gene expression by RNA-seq

Increased expression (15):
SPANXN4, RPLP2, APRT, UBA52, GSTP1, FAU, CLCNKB, ROMO1, RPL15, CDC20, RPL37A, RPS15, NDUFA11, RPS7, EIF5AL1

Decreased expression (15):
- RNF34 (ring finger protein 34)
- SMYD2 (SET and MYND domain containing 2)
- MAGED1 (MAGE family member D1)
- SMCHD1 (structural maintenance of chromosomes flexible hinge domain containing 1)
- STMN1 (stathmin 1)
- PGRMC1 (progesterone receptor membrane component 1)
- ZWINT (ZW10 interacting kinetochore protein)
- LSM1 (LSM1 homolog, mRNA degradation associated)
- SRSF4 (serine and arginine rich splicing factor 4)
- ARPP19 (cAMP regulated phosphoprotein 19)
- FAM168B (family with sequence similarity 168 member B)
- NFKBIA (NFKB inhibitor alpha)
- FAM20C (FAM20C golgi associated secretory pathway kinase)
- RPL34 (ribosomal protein L34)
- EEF1E1 (eukaryotic translation elongation factor 1 epsilon 1)
